Gene list: LJP005 HS578T 24H-AZD-8330-0.12
Species: Homo sapiens
Database: Enrichr library LINCS L1000 Chem Pert
Set type: genes differentially expressed after treatment with a drug or compound
Resource: https://clue.io/

Up-regulated or higher (102):
- SYNGR3 (synaptogyrin 3)
- RAB29 (RAB29, member RAS oncogene family)
- HSPB8 (heat shock protein family B (small) member 8)
- STOM (stomatin)
- MFAP3L (microfibril associated protein 3 like)
- HBB (hemoglobin subunit beta)
- SOX4 (SRY-box transcription factor 4)
- RGS1 (regulator of G protein signaling 1)
- ATP1B1 (ATPase Na+/K+ transporting subunit beta 1)
- FOLR1 (folate receptor alpha)
- SCGB2A2 (secretoglobin family 2A member 2)
- S100A8 (S100 calcium binding protein A8)
- LCN2 (lipocalin 2)
- COMP (cartilage oligomeric matrix protein)
- GSN (gelsolin)
- SLC1A4 (solute carrier family 1 member 4)
- SDC2 (syndecan 2)
- ARMCX6 (armadillo repeat containing X-linked 6)
- STK26 (serine/threonine kinase 26)
- FHL1 (four and a half LIM domains 1)
- TPM2 (tropomyosin 2)
- MN1 (MN1 proto-oncogene, transcriptional regulator)
- COL11A1 (collagen type XI alpha 1 chain)
- TNNC1 (troponin C1, slow skeletal and cardiac type)
- S100A9 (S100 calcium binding protein A9)
- DES (desmin)
- IFI27 (interferon alpha inducible protein 27)
- DMD (dystrophin)
- ARMCX3 (armadillo repeat containing X-linked 3)
- TMEM47 (transmembrane protein 47)
- CYFIP2 (cytoplasmic FMR1 interacting protein 2)
- AQP1 (aquaporin 1 (Colton blood group))
- BST2 (bone marrow stromal cell antigen 2)
- RGS2 (regulator of G protein signaling 2)
- MAOB (monoamine oxidase B)
- SELL (selectin L)
- KRT14 (keratin 14)
- MFAP5 (microfibril associated protein 5)
- SLC1A1 (solute carrier family 1 member 1)
- TSC22D3 (TSC22 domain family member 3)
- ID2 (inhibitor of DNA binding 2)
- NEFH (neurofilament heavy chain)
- SLC25A4 (solute carrier family 25 member 4)
- MAGED2 (MAGE family member D2)
- MAGEA6 (MAGE family member A6)
- MFAP2 (microfibril associated protein 2)
- ARL6IP5 (ARF like GTPase 6 interacting protein 5)
- RABGAP1L (RAB GTPase activating protein 1 like)
- COL8A2 (collagen type VIII alpha 2 chain)
- SIDT2 (SID1 transmembrane family member 2)
- DIPK1A (divergent protein kinase domain 1A)
- ISG15 (ISG15 ubiquitin like modifier)
- BTG2 (BTG anti-proliferation factor 2)
- CD58 (CD58 molecule)
- TTC39A (tetratricopeptide repeat domain 39A)
- EFNA1 (ephrin A1)
- CNN1 (calponin 1)
- PECR (peroxisomal trans-2-enoyl-CoA reductase)
- SORL1 (sortilin related receptor 1)
- LAGE3 (L antigen family member 3)
- ACKR3 (atypical chemokine receptor 3)
- S100A12 (S100 calcium binding protein A12)
- SLC35A3 (solute carrier family 35 member A3)
- FGFR4 (fibroblast growth factor receptor 4)
- STK38L (serine/threonine kinase 38 like)
- HBD (hemoglobin subunit delta)
- TNS1 (tensin 1)
- BEX4 (brain expressed X-linked 4)
- TICAM1 (TIR domain containing adaptor molecule 1)
- PALLD (palladin, cytoskeletal associated protein)
- CELF2 (CUGBP Elav-like family member 2)
- PIK3R1 (phosphoinositide-3-kinase regulatory subunit 1)
- JUP (junction plakoglobin)
- SPP1 (secreted phosphoprotein 1)
- ALDH2 (aldehyde dehydrogenase 2 family member)
- FNBP1 (formin binding protein 1)
- MYH10 (myosin heavy chain 10)
- IL32 (interleukin 32)
- GSTM3 (glutathione S-transferase mu 3)
- MAGEA3 (MAGE family member A3)
- TPD52L1 (TPD52 like 1)
- CEACAM6 (CEA cell adhesion molecule 6)
- RHOQ (ras homolog family member Q)
- PPP1R3C (protein phosphatase 1 regulatory subunit 3C)
- H2AC6 (H2A clustered histone 6)
- PCP4 (Purkinje cell protein 4)
- GPC4 (glypican 4)
- FEZ1 (fasciculation and elongation protein zeta 1)
- LMOD1 (leiomodin 1)
- REEP1 (receptor accessory protein 1)
- FGFR3 (fibroblast growth factor receptor 3)
- PIR (pirin)
- PPBP (pro-platelet basic protein)
- HMOX1 (heme oxygenase 1)
- CDKN1A (cyclin dependent kinase inhibitor 1A)
- PEX11A (peroxisomal biogenesis factor 11 alpha)
- IGSF3 (immunoglobulin superfamily member 3)
- HAPLN1 (hyaluronan and proteoglycan link protein 1)
- MCAM (melanoma cell adhesion molecule)
- PROM1 (prominin 1)
- YPEL5 (yippee like 5)
- WFDC1 (WAP four-disulfide core domain 1)

Down-regulated or lower (100):
AIM2 ALDH1A3 ASF1B ATAD2 AURKA AURKB BPHL BRCA1 CCNA2 CCNE2 CCNF CDC25A CDC45 CDC6 CDK1 CENPU CEP55 CHEK2 CHIC2 DDX3Y DEK DHFR DKK1 DNAJC9 DTL
DUT EIF4E ELOVL6 EZH2 F3 FANCG FEN1 FOSL1 FOXM1 GALNT3 GINS1 GINS2 GTSE1 HAT1 HJURP HMGB2 HSPD1 KIF11 KIF18B LIG1 LSM6 MAD2L1 MAFF MAP4K4 MCM10
MCM2 MCM3 MCM4 MCM5 MCM6 MCM7 MELK MKI67 MSH2 MSLN MYBL1 NCAPG NCAPG2 NCAPH NDC80 NEIL3 NET1 NETO2 NOLC1 NUSAP1 PA2G4 PCLAF PCNA PCSK1 PRKDC
RFC2 RFC3 RFC4 RRM2 SERPINB2 SFRP1 SPC25 SPINK1 STX1A TBX3 TIMP3 TLR4 TOP2A TPX2 TRIP13 TUBB2A TYMS UBE2C UBR7 UNG USP1 WT1 YWHAE ZDHHC6 ZWINT
